# TRPS1 MUTATION MOUSE GSE33766 CREEDSID GENE 621 UP

Organism: Mus musculus (genes given as human orthologs)
Source: ChEA3 benchmark signatures
Content: genes that go up after a single transcription factor is knocked out, knocked down or overexpressed (GEO study)

Genes (224):
ACAT2, ACTB, ACTG1, ANAPC5, ARHGDIB, ARL5A, ATP5F1B, BEX1, BEX2, BMP4, CALD1, CAMLG, CAPN6, CAPN7, CCDC88A, CCNL1, CCNL2, CCT2, CCT8, CDC5L, CDH11, CDK2AP1, CENPQ, CHCHD2, CLK1,
CLPTM1, CLPTM1L, CMPK1, COL1A2, COL3A1, COL5A2, COX4I1, CRIP1, CSNK1E, CSTB, CTNNA1, CTNNB1, DACT1, DCN, DDAH2, DDX3X, DDX3Y, DHX30, DMAC1, DNAJC7, EEF1A1, EEF1G, EFNB2, EGR1, EIF3H,
EIF3K, EIF4A2, EIF4H, ELP1, EPYC, ERO1A, FAU, FGFR2, FLNA, FOS, FRMD6, FSCN1, FUS, GAS5, GPC3, GRB10, H2AX, H2AZ2, H3-3A, H3-3B, HDAC3, HMGCS1, HNRNPA2B1, HNRNPH1, HNRNPU,
HSP90AB1, IDH1, IGF2, IGFBP5, IK, IRS1, IRX3, KCNK2, KCTD12, KHDRBS1, KLHL9, KRT14, KXD1, LAPTM4A, LAPTM4B, LGALS1, LIX1, LLGL1, LUM, MAB21L2, MACROH2A1, MALAT1, MAP4K3, MARCHF7, MARCKS,
MBNL1, MDH1, MDK, MEIS2, MORF4L2, MSANTD4, MTCH1, MYL6, NCKAP1, NDUFA13, NDUFA7, NDUFS5, NDUFV1, NDUFV3, NEDD4, NNT, NONO, NPC2, NR2F1, NREP, NSDHL, NUP88, OGA, PAIP2, PAM,
PARK7, PCNA, PDAP1, PDCD4, PEG3, PHLDB2, POLR2B, POSTN, PPIA, PPIB, PPP2CA, PRDX5, PRPF8, PSMB6, PSMB7, PSME4, PTN, PTPRD, RAB18, RAB5A, RAB9A, RAI14, RCN1, RPL10, RPL10A,
RPL12, RPL13, RPL13A, RPL14, RPL15, RPL22L1, RPL23, RPL35A, RPL36A, RPL37A, RPL39, RPL4, RPL5, RPL7, RPL7A, RPS11, RPS14, RPS15, RPS2, RPS20, RPS23, RPS26, RPS28, RPS3, RPS4X,
RSPO2, RSRP1, S100A11, SELENOW, SF3B1, SLC38A2, SMARCA1, SMARCC1, SMU1, SNRPE, SNRPN, SOX11, SPG21, SRP68, SRSF5, SRSF6, SRSF7, STMN1, STMN2, STX12, SULF2, TCF12, TCF25, TCP1, TENM3,
TMEM242, TMSB10, TMSB4X, TNC, TPM4, TRA2B, TRIM28, TRPS1, TUBA1A, TUBA1B, TWIST1, UBC, UBR5, USP34, VAMP3, VCL, VDAC1, VDAC3, VIM, VPS4B, WDR6, WSB1, ZFAND5, ZFP36L1
